Set: CPC006 A673 6H-BRD-K52075040-44.4
Species: Homo sapiens
Database: Enrichr library LINCS L1000 Chem Pert
Set type: genes differentially expressed after treatment with a drug or compound
Resource: https://clue.io/

Up-regulated or higher (151):
PSMA7, ATXN7L1, NR2F6, CEP85, RNF34, ST3GAL6, CHRD, WNT7A, CRY2, NALF2, XK, ELAC2, CCL17, IFT81, LIG3, ITGB3, RPL18, PKLR, NPHS2, COQ8A, CLN3, ITGA4, AASS, ARHGAP33, RGS2,
EDA, PMPCA, ARHGAP35, SLC27A3, EPOR, RFPL2, TMEM258, IGHM, MAP2K2, WSB2, NPRL3, CFAP68, NCR3, PTK2B, PODNL1, APOE, ADCY2, DICER1, SOD2, SLC3A2, HSPH1, HNF4G, TMEM267, CHD8, GPC1,
CTF1, PWP1, NPEPL1, EP300, GYS1, IFNA2, MNAT1, HUS1, UBE2C, ADH5, CD44, RHOV, PLXNA1, INVS, PHGDH, SOX11, BTNL2, ALDOB, ZNF586, TCF12, PCDH7, DDX18, UBR7, HFE, CHD5,
HDGFL3, ING1, CRTC3, LOXL1, HEMK1, ANXA2P1, UTP14A, RREB1, FAM149B1, PPP1R14B, FOXJ2, ZWINT, DDB1, ANXA2P2, DDX4, CEP76, CDK16, UBQLN2, BCL2L14, REEP4, ASRGL1, SMC1A, TRIM13, PNLIPRP2, IGFBP1,
COCH, DDX28, SERPINB13, TLX2, AP2S1, EDA2R, LHFPL6, MVB12B, MELK, OGFOD2, RARB, FNBP1, SPINK2, BTF3P11, ACSBG1, HSP90B1, PKP3, HNRNPH2, AKR1B1, AQP1, COMT, CCL25, ERLIN1, TAOK1, PCLAF,
RPA1, C5, AGRN, IGFBP2, INF2, DBH, CD81, GDI2, PRPF4, EN1, LYRM1, PPP2R5D, ALDH18A1, SH3BP5, HOMER2, CD7, SYNGR3, ATRAID, CFH, BICD2, CDHR1, MEIS3P1, SPACA9, PTMA, C2CD5,
ANKRD12

Down-regulated or lower (49):
ARAP2, TMEM230, NMT1, NPR2, NOP14-AS1, COPB2, ACSL1, OXCT1, CNIH1, CADM4, APMAP, IGF1R, HLA-DRA, CDC14B, H2BC8, ELK4, VCL, CLEC1B, NPM1, NRXN2, ATP2B3, GTF2E2, TOR1AIP1, TJP1, PRUNE1,
CHMP4A, AP3S2, STAT5B, ENPP1, ZNF862, CTTN, ALDOA, CD3E, GATA3, CALM1, PSME2, ZNF821, NR0B1, EGFR, LPAR2, CPOX, SEC22B, TRAPPC3, CIB2, CHD3, DSP, EIF5A, NPR3, DAXX
